Alternaria_mouse_bronchial brushings of lung epithelium_GDS4423_microbe:202
Mus musculus, Enrichr library Microbe Perturbations from GEO

Study: GDS4423
Set type: genes differentially expressed after infection
Resource: http://www.ncbi.nlm.nih.gov/geo/

Up-regulated or higher (346):
Pierce1, 2310057J18Rik, 5730408K05Rik, Fcgbpl1, Acta1, Actg1, Actn3, Adam9, Adora2b, Agr2, Aldh1a7, Aldoa, Alox12e, Ampd1, Ano1, Anxa8, Aqp4, Arf4, Atp1a1, Atp2a1, Atp2a2, Atp2a3, AU021092, AW112010, B2m,
B3galt2, Bag1, Basp1, BC048546, Bpifb1, C3, Ca3, Calm1, Calr, Calu, Canx, Capns1, Capsl, Ca8, Casq1, Ccng1, Cd164, Cd177, Cd24a, Cd9, Cdkn1a, Ceacam1, Cept1, Ces1f, Cfap52,
Cfb, Chad, Chchd2, Chga, Chi3l1, Chil3, Chil4, Ckm, Clca1, Cldn10, Cldn22, Clec2d, Clptm1l, Cltc, Cmtm6, Copb1, Copb2, Cope, Cox7a1, Coxfa4, Cp, Cpd, Creb3l1, Creld2, Cxadr,
Cxcl17, D17H6S56E-5, Dad1, Dcpp1, Dcpp2, Dcpp3, Ddost, Dhrs9, Dmbt1, Dnaja4, Dnajb11, Dnajb9, Dnajc10, Dnajc3, Dram2, Drc12, Dynll1, Edem1, Eef1a2, Elf3, Eno3, Erdr1x, Ergic1, Ern2, Erp44,
Fdps, Fitm1, Fkbp2, Fn1, Fut2, Gabrp, Galnt3, Galnt4, Galnt7, Ganab, Gapdh, Gfpt1, Gm10481, Gm12070, Gm13363, Gm5177, Gm5523, Gm6682, Gm6981, H2-T25, Gna14, Golm1, Golt1b, Gp2, Gpx2,
Gsr, Gsto1, H2-K1, H2-L, H2-Q7, H2az1, Hdlbp, H13, Hsd17b4, Hsp90aa1, Hsp90b1, Hspa5, Hspa8, Hspb6, Hsph1, Hyou1, Ide, Ifitm1, Ifitm3, Kcne3, Kcnj15, Kdelr1, Kdelr2, Klhl31, Klhl41,
Klk1, Krt8, Krtcap2, Lap3, Lbp, Lcn2, Ldha, Lgals3bp, Lipf, Liph, Lman1, Lratd1, Lrrc26, Lrrc59, Ltf, Ly6e, Ly6k, Ly6a, Lypd2, M6pr-ps, Maged1, Magt1, Mal2, Mall, Manf,
Marcks, Mdh1, Me1, Mfsd1, Mir21a, Mlec, Mrgprg, Msmo1, Muc1, Muc4, Muc5ac, Muc5b, Mybpc1, Mybpc2, Myh1, Myh2, Myh4, Myl1, Mylpf, Mylk2, Myom2, Myoz1, Nans, Ndufc2, Neb,
Nucb2, Oasl2, Oat, Ostc, P2rx4, P4hb, Pdia3, Pdia4, Pdia5, Pdia6, Pdpn, Pgam2, Pglyrp1, Pigr, Pla2g4c, Plet1, Plscr1, Pnp2, Pon3, Preb, Prkcsh, Prr13, Psenen, Pth, Ptp4a1,
Pvalb, Pygm, Qsox1, RAB1, Reg3g, Retnla, Retnlg, Rfk, Rn18s, Rn28s1, Rnasek, Rnaset2a, Rpl10, Rpn1, Rpn2, Rrbp1, Ryr1, S100a11, Sar1a, Sar1b, Sbp, Sbpl, Scd2, Scgb3a1, Scgb3a2,
Scin, Sdcbp, Sdf2l1, Sec11a, Sec11c, Sec23b, Sec24d, Sec61a1, Selenof, Selenot, Serinc3, Serp1, Serpinb11, Serping1, Sftpa1, Slc13a2, Slc25a4, Slc33a1, Slc35b1, Slc39a4, Slc39a7, Slc3a2, Slc44a4, Slc6a14, Smim14,
Smpx, Snd1, Snx22, Sox2, Spcs1, Spcs2, Spcs3, Spint2, Sppl2a, Sprr2a1, Sprr2a2, Srl, Srp54a, Srpra, Ssr1, Ssr2, Ssr3, Ssr4, St14, St3gal4, Steap4, Stip1, Stt3a, Surf4, Syngr2,
Tceal9, Tcn2, Tff2, Tgoln2, Tgtp1, Timp4, Tm9sf1, Tm9sf2, Tm9sf3, Tmbim4, Tmc4, Tmc5, Tmed10, Tmed2, Tmed9, Tmem176a, Tmem176b, Tmem39a, Tmsb10, Tnnc2, Tnni2, Tnnt3, Tpm2, Tram1, Trf,
Tspan1, Tspan13, Tspan31, Tspan8, Ttc39a, Ttn, Tuba1b, Tuba1c, Tuba8, Tubb4b, Txn1, Txndc5, Uap1, Ubl5, Uggt1, Uso1, Vcp, Wars1, Wfdc2, Xbp1, Xirp2

Down-regulated or lower (254):
Mab21l4, Depp1, 9930014A18Rik, Acaa2, Acadm, Acsf2, Acsl1, Acta2, Adh1, Adh7, Ahnak, Akr1c18, Alas1, Aldh2, Aldh3a1, Aox3, Aplp2, Aqp1, Aqp3, Aqp5, Arrdc3, Atf3, Atp11a, Atp1b1, Atp6v0b,
Atp6v1c2, Atp7b, AY036118, Bgn, Grcc10, Calcoco1, Ca6, Cat, Cav1, Cbr2, Ccn1, Ccn2, Ccni, Cd36, Cenpb, Ces1d, Cfap43, Cfap65, Cirbp, Col1a1, Col1a2, Col3a1, Cpt1a, Csrp1, Csrp2,
Ctdsp2, Cyb5a, Cyp2a5, Cyp2b10, Cyp2f2, Cyp2s1, Cyp4b1, Cytl1, Dbp, Dcn, Dcxr, Dnah5, Dusp1, Dym, Ech1, Ecm1, Eef2, Egr1, Eif3f, Eif4b, Emp1, Emp2, Entpd5, Epas1, Erbin,
Errfi1, F3, Fau, Fbln1, Fgfr3, Flna, Fmo2, Fmo3, Fos, Fosb, Fth1, Ftl1, Gdf10, Gm10653, Gm3579, Gpr155, Gprc5a, Gsn, Gsta3, Gsta4, Gstm1, Gstm2, Hba-a1, Hbb-b1, Hbb-bt,
Hmgcs2, Hp, Hpgd, Hspa1b, Ifi27, Igfbp4, Igfbp5, Igfbp7, Inmt, Itm2b, Itprid1, Jun, Jup, Kcnj13, Klf5, Klf6, Krt13, Krt15, Krt18, Krt19, Krt4, Krt5, Krt7, Lcp1, Ldb1,
Lgals1, Lgals3, Lgr6, Lmo7, Lrp1, Ltbp4, Lyz1, Malat1, Man1a2, Mbnl1, Tmt1a2, Tmt1a3, Mgp, Mir692-1, Mknk2, Mmp2, mt-Co2, Mtus1, Myh14, Myl6, Myof, Nampt, Naxe, Nedd4, Niban2,
Nop53, Notch2, Nr1d1, Nr4a1, Prol1, Pabpc1, Pam, Parva, Pcbp2, Per1, Per2, Per3, Pip, Pir, Pisd-ps3, Por, Ppbp, Ppil6, Ppl, Prkar2b, Ptprf, Rbm3, Rbm47, Rdh10, Rhob,
Rmrp, Rn7sk, Rpl11, Rpl14, Rpl18a, Rpl24, Rpl31, Rpl37, Rpl5, Rpl6, Rpl8, Rpl9, Rps10, Rps14, Rps15, Rps16-ps2, Rps18, Rps2, Rps20, Rps3, Rps4x, Rps6, Rps9, Rs5-8s1, Sat1,
Scd1, Scgb2b26, Scgb2b27, Scnn1a, Sec14l3, Selenbp1, Selenbp2, Sik1, Slc15a2, Slc16a11, Slc16a7, Slc1a5, Slc23a2, Slc46a3, Slc5a8, Slc6a6, Snord14d, Snord14e, Snord15b, Snord33, Snord57, Sod1, Sparc, Sparcl1, Spry2,
Sptbn1, Mucl2, Sqstm1, Srrm2, Sult1d1, Tagln, Tbc1d8, Tef, Tg, Thbs1, Timp3, Tle5, Tmbim6, Tmem230, Tns2, Tns3, Trmt112, Tsc22d1, Tsku, Tspo, Txnip, Ubc, Ube2h, Upk3bl, Usp17ld,
Vim, Vpreb3, Wee1, Zfp36l1
